Organism: Homo sapiens
Source: Enrichr library LINCS L1000 Chem Pert
Set type: genes differentially expressed after treatment with a drug or compound
Resource: https://clue.io/

Up-regulated or higher (104):
ABCC3, ABLIM1, ACKR3, AHNAK2, AK4, AKR1C1, AKR1C2, AKR1C3, ALDH3B1, ALDH5A1, ANXA4, APOD, BNIP3L, C3, C5AR1, CAST, CAT, CCNA1, CD14, CEBPD, CFB, CFD, COL4A1, CRYAB, CTNNA1,
CTSB, DAB2, DDX17, DDX3Y, DDX60, DEPP1, DNAJB2, DSP, EFNA1, EIF1AY, EPS8L2, FBLN5, FGF1, FOSL2, FXYD3, GABRP, GADD45B, GDPD5, GLUL, GSN, HBB, HILPDA, HLA-B, HMOX1, HOOK2,
HOXA5, IFI27, IFI6, IL32, IRF6, ITGAM, JUP, KDM5D, KLF5, KRT7, LGALS3, LOX, LPL, MAP7, ME1, MTMR11, MUC1, NDRG1, NEB, NEBL, NFIL3, OBSL1, OPTN, OXTR, PDGFD,
PDLIM1, PHYH, PLEKHB1, PLPP3, PODXL, PROM1, PSMB8, RAB11FIP1, RARRES1, RNASE1, RNASE4, S100A14, SDC4, SELENOP, SERPINE1, SFN, SLC16A3, ST6GALNAC2, SULT1A1, TCEA2, TCIM, TIMP3, TMEM176B, TNNC1, TNS1,
TPM2, TSKU, TXNIP, VAT1

Down-regulated or lower (53):
- ABCC4 (ATP binding cassette subfamily C member 4 (PEL blood group))
- ACAT2 (acetyl-CoA acetyltransferase 2)
- CCND1 (cyclin D1)
- CCP110 (centriolar coiled-coil protein 110)
- CDC6 (cell division cycle 6)
- CTNNAL1 (catenin alpha like 1)
- DCLK1 (doublecortin like kinase 1)
- DDX10 (DEAD-box helicase 10)
- DKK1 (dickkopf Wnt signaling pathway inhibitor 1)
- DUSP4 (dual specificity phosphatase 4)
- DUSP6 (dual specificity phosphatase 6)
- ETV1 (ETS variant transcription factor 1)
- ETV5 (ETS variant transcription factor 5)
- EXO1 (exonuclease 1)
- FKBP14 (FKBP prolyl isomerase 14)
- FOSL1 (FOS like 1, AP-1 transcription factor subunit)
- FST (follistatin)
- GNG11 (G protein subunit gamma 11)
- H2AX (H2A.X variant histone)
- ID1 (inhibitor of DNA binding 1)
- IGF2BP3 (insulin like growth factor 2 mRNA binding protein 3)
- KIF18B (kinesin family member 18B)
- LTF (lactotransferrin)
- MTF2 (metal response element binding transcription factor 2)
- NIBAN1 (niban apoptosis regulator 1)
- NOLC1 (nucleolar and coiled-body phosphoprotein 1)
- NPY (neuropeptide Y)
- NTS (neurotensin)
- ODC1 (ornithine decarboxylase 1)
- PDE4B (phosphodiesterase 4B)
- PHLDA1 (pleckstrin homology like domain family A member 1)
- PHLDA2 (pleckstrin homology like domain family A member 2)
- PPP1R16B (protein phosphatase 1 regulatory subunit 16B)
- RGS2 (regulator of G protein signaling 2)
- RTN1 (reticulon 1)
- RUNX3 (RUNX family transcription factor 3)
- SC5D (sterol-C5-desaturase)
- SCUBE2 (signal peptide, CUB domain and EGF like domain containing 2)
- SHCBP1 (SHC binding and spindle associated 1)
- SLC20A1 (solute carrier family 20 member 1)
- SLC38A1 (solute carrier family 38 member 1)
- SLC7A8 (solute carrier family 7 member 8)
- SPC25 (SPC25 component of NDC80 kinetochore complex)
- SPRED2 (sprouty related EVH1 domain containing 2)
- SPRY4 (sprouty RTK signaling antagonist 4)
- STEAP1 (STEAP family member 1)
- STIMATE (STIM activating enhancer)
- TFPI2 (tissue factor pathway inhibitor 2)
- TMEM158 (transmembrane protein 158)
- TNC (tenascin C)
- TNFRSF21 (TNF receptor superfamily member 21)
- TSPAN5 (tetraspanin 5)
- ZBTB18 (zinc finger and BTB domain containing 18)

Gene list: LJP005 A549 24H-PD-0325901-0.12
